BE-66-UB12_1uM
Homo sapiens, Harmonizome dataset NIBR DRUG-seq U2OS MoA Box Gene Expression Profiles

Dose=1uM (Novartis)

Set type: drug perturbation
Association: gene-drug perturbation associations by differential expression of gene following drug perturbation
Measurement: gene expression by RNA-seq

Increased expression (143):
- LGALS3BP (galectin 3 binding protein)
- TIMP1 (TIMP metallopeptidase inhibitor 1)
- LMNA (lamin A/C)
- LGALS1 (galectin 1)
- SSR4 (signal sequence receptor subunit 4)
- PAFAH1B3 (platelet activating factor acetylhydrolase 1b catalytic subunit 3)
- CDC20 (cell division cycle 20)
- HSD17B10 (hydroxysteroid 17-beta dehydrogenase 10)
- RPS15 (ribosomal protein S15)
- PPIB (peptidylprolyl isomerase B)
- TUBB (tubulin beta class I)
- CALU (calumenin)
- NDUFA13 (NADH:ubiquinone oxidoreductase subunit A13)
- KRT17 (keratin 17)
- COX8A (cytochrome c oxidase subunit 8A)
- BLVRB (biliverdin reductase B)
- RPS5 (ribosomal protein S5)
- NDUFA11 (NADH:ubiquinone oxidoreductase subunit A11)
- PSMB3 (proteasome 20S subunit beta 3)
- EIF3G (eukaryotic translation initiation factor 3 subunit G)
- ROMO1 (reactive oxygen species modulator 1)
- GSTP1 (glutathione S-transferase pi 1)
- RUVBL2 (RuvB like AAA ATPase 2)
- ZNRD2 (zinc ribbon domain containing 2)
- COX5B (cytochrome c oxidase subunit 5B)
- RPL28 (ribosomal protein L28)
- SCAND1 (SCAN domain containing 1)
- C12orf57 (chromosome 12 open reading frame 57)
- PIH1D1 (PIH1 domain containing 1)
- HSPB1 (heat shock protein family B (small) member 1)
- TBCB (tubulin folding cofactor B)
- GAPDH (glyceraldehyde-3-phosphate dehydrogenase)
- PHGDH (phosphoglycerate dehydrogenase)
- RPL18 (ribosomal protein L18)
- S100A6 (S100 calcium binding protein A6)
- COX6B1 (cytochrome c oxidase subunit 6B1)
- NUDT1 (nudix hydrolase 1)
- EIF5AL1 (eukaryotic translation initiation factor 5A like 1)
- FAU (FAU ubiquitin like and ribosomal protein S30 fusion)
- TIMM50 (translocase of inner mitochondrial membrane 50)
- PLEC (plectin)
- PKMYT1 (protein kinase, membrane associated tyrosine/threonine 1)
- GADD45GIP1 (GADD45G interacting protein 1)
- SEC61A1 (SEC61 translocon subunit alpha 1)
- SNRPD2 (small nuclear ribonucleoprotein D2 polypeptide)
- CDT1 (chromatin licensing and DNA replication factor 1)
- EPHB2 (EPH receptor B2)
- RPS15A (ribosomal protein S15a)
- RNASEH1 (ribonuclease H1)
- SLC3A2 (solute carrier family 3 member 2)
- SELENOM (selenoprotein M)
- RABAC1 (Rab acceptor 1)
- MVP (major vault protein)
- MICALL2 (MICAL like 2)
- GPC1 (glypican 1)
- SNRPB (small nuclear ribonucleoprotein polypeptides B and B1)
- NDUFA3 (NADH:ubiquinone oxidoreductase subunit A3)
- IDH3G (isocitrate dehydrogenase (NAD(+)) 3 non-catalytic subunit gamma)
- POLR2E (RNA polymerase II, I and III subunit E)
- RPL15 (ribosomal protein L15)
- NDUFB7 (NADH:ubiquinone oxidoreductase subunit B7)
- IMPDH2 (inosine monophosphate dehydrogenase 2)
- ITPKA (inositol-trisphosphate 3-kinase A)
- PHPT1 (phosphohistidine phosphatase 1)
- BOP1 (BOP1 ribosomal biogenesis factor)
- MFAP2 (microfibril associated protein 2)
- SPATA33 (spermatogenesis associated 33)
- SIRT2 (sirtuin 2)
- EXOSC4 (exosome component 4)
- PDZD2 (PDZ domain containing 2)
- POLR2L (RNA polymerase II, I and III subunit L)
- SSNA1 (SS nuclear autoantigen 1)
- ACTN4 (actinin alpha 4)
- NDUFB10 (NADH:ubiquinone oxidoreductase subunit B10)
- CSNK2B (casein kinase 2 beta)
- ATP5F1D (ATP synthase F1 subunit delta)
- APEH (acylaminoacyl-peptide hydrolase)
- FASTKD4 (FASTK mitochondrial RNA regulator 4)
- SNRPA (small nuclear ribonucleoprotein polypeptide A)
- BAG6 (BAG cochaperone 6)
- TIMM44 (translocase of inner mitochondrial membrane 44)
- YDJC (YdjC chitooligosaccharide deacetylase homolog)
- ELOB (elongin B)
- CLPTM1 (CLPTM1 regulator of GABA type A receptor forward trafficking)
- PCOLCE (procollagen C-endopeptidase enhancer)
- KEAP1 (kelch like ECH associated protein 1)
- ATOX1 (antioxidant 1 copper chaperone)
- CTU1 (cytosolic thiouridylase subunit 1)
- TPM2 (tropomyosin 2)
- ATP5ME (ATP synthase membrane subunit e)
- MICOS13 (mitochondrial contact site and cristae organizing system subunit 13)
- PDLIM4 (PDZ and LIM domain 4)
- FAAP20 (FA core complex associated protein 20)
- DHX37 (DEAH-box helicase 37)
- CD81 (CD81 molecule)
- CENPM (centromere protein M)
- SRMS (src-related kinase lacking C-terminal regulatory tyrosine and N-terminal myristylation sites)
- TAGLN (transgelin)
- EDF1 (endothelial differentiation related factor 1)
- BCAR1 (BCAR1 scaffold protein, Cas family member)
- CAVIN1 (caveolae associated protein 1)
- NPLOC4 (NPL4 homolog, ubiquitin recognition factor)
- KRT81 (keratin 81)
- TECR (trans-2,3-enoyl-CoA reductase)
- LMNB2 (lamin B2)
- PLXNB2 (plexin B2)
- HMGA1 (high mobility group AT-hook 1)
- LRRC73 (leucine rich repeat containing 73)
- POLR2F (RNA polymerase II, I and III subunit F)
- RPL37A (ribosomal protein L37a)
- MED25 (mediator complex subunit 25)
- HYAL2 (hyaluronidase 2)
- SDF4 (stromal cell derived factor 4)
- SNX8 (sorting nexin 8)
- YIF1A (Yip1 interacting factor homolog A, membrane trafficking protein)
- IGSF21 (immunoglobin superfamily member 21)
- TRPM2 (transient receptor potential cation channel subfamily M member 2)
- RPP21 (ribonuclease P subunit p21)
- TMEM205 (transmembrane protein 205)
- DPM3 (dolichyl-phosphate mannosyltransferase subunit 3, regulatory)
- GSDMD (gasdermin D)
- PET100 (PET100 cytochrome c oxidase chaperone)
- NME1 (NME/NM23 nucleoside diphosphate kinase 1)
- NOC2L (NOC2 like nucleolar associated transcriptional repressor)
- NAT14 (N-acetyltransferase 14 (putative))
- CYB5R3 (cytochrome b5 reductase 3)
- PRR11 (proline rich 11)
- TIMP2 (TIMP metallopeptidase inhibitor 2)
- COX4I1 (cytochrome c oxidase subunit 4I1)
- UBC (ubiquitin C)
- WASF2 (WASP family member 2)
- LRRC75A (leucine rich repeat containing 75A)
- MZT2B (mitotic spindle organizing protein 2B)
- APLP1 (amyloid beta precursor like protein 1)
- PTOV1 (PTOV1 extended AT-hook containing adaptor protein)
- UQCR11 (ubiquinol-cytochrome c reductase, complex III subunit XI)
- GNB2 (G protein subunit beta 2)
- MYL9 (myosin light chain 9)
- TSC22D4 (TSC22 domain family member 4)
- AXL (AXL receptor tyrosine kinase)
- GIT1 (GIT ArfGAP 1)
- ADRM1 (ADRM1 26S proteasome ubiquitin receptor)
- NADSYN1 (NAD synthetase 1)

Decreased expression (319):
IGBP1, HNRNPAB, PJA1, HNRNPD, ACTG1, ARL3, YME1L1, CALM2, TPT1, MELK, HMOX1, SELENOK, CBX8, FAM111A, PDIA3, NBEAL1, SMYD2, YBX1, YBX3, RPL34, COPS4, DSN1, DHRS2, TMSB4X, FSTL1,
CNBP, MRGBP, FAM171A1, ERBIN, EEF1A1, RPL27A, RPS20, CLPTM1L, VDAC1, DYNLT1, ARCN1, IDH1, PRAME, PPFIA1, RPS6, POLR2A, KIF3B, RPS17, GTSF1, MN1, RPL26L1, GNAS, RPS13, PCBP1, RPL10A,
SPARC, CCDC50, RNF34, RBMX, CD99, HOXA11, TMA7, TFG, MACF1, AFAP1L1, RPL3, WRNIP1, GFM2, GAR1, RBM3, METAP2, EIF4G2, XPO1, RPL14, PPP2CB, RSL24D1, RHEB, EIF3I, RPL12, PTMA,
RAB11FIP5, RPS12, SRSF1, GJB3, DDX17, TSEN34, KTN1, ZNF239, VPS35, SRSF5, PARK7, AIFM1, CNBD2, TCF7L1, ATP6V0C, ARHGEF19, TMED10, MRPL43, CHCHD3, HPS4, HNRNPU, MMS19, RPS11, AFG3L2, TUSC3,
PITPNB, PATL1, MED14, URI1, LIMS1, PLEK2, HERPUD1, DYNLL1, TGFBI, BEX2, LAMTOR5, RCN1, RPS23, PPM1D, RAD51, SNX18, CLDND1, EEPD1, CTSC, ITGAE, GLRX5, HNRNPA1, CASC3, EIF3M, SFPQ,
REEP5, MAGEA3, DENND5A, CRELD2, SEC61B, TAF9, XAGE1A, TAF3, CBFB, TOMM7, AOX1, PSAT1, SSRP1, USP48, PKP3, CYREN, CFL2, ADAMTS12, TWF1, TSG101, RPRD1B, OCIAD2, PI4KA, COX7A2, MRPL16,
RPL9, RPL7A, NSMCE4A, ALDH9A1, TPM1, KDSR, ADNP2, SNN, THOC3, PGM3, NEDD4, RFC4, CENPF, POLGARF, HSBP1, HNRNPC, EIF4B, STMN1, RFX5, TMCO1, SNRPC, TOR1A, RSU1, MRFAP1, GTPBP2,
PCLAF, MLH1, EIF2S1, MRPL9, HLA-C, ACTN1, C17orf58, MKRN2, SF1, ETS2, MPHOSPH9, HLA-B, ATP6V1E1, MTCH1, DAGLA, COA1, C11orf71, PSMG2, PFDN1, TYMS, PREB, ZNF473, TUBB6, SRSF6, SEH1L,
EML4, RTF2, NUDT2, RMI2, SPATA2L, SELENOT, EIF3L, TBC1D16, MRM2, HNRNPDL, PSMB5, ATP5PF, KLHL42, TRNT1, LRRC37B, NREP, TSC1, CHCHD2, JAZF1, VIM, DDHD1, PBX3, GSTZ1, TRIM68, SLC25A13,
ZPR1, ZNF250, KHDRBS3, TARDBP, ZNF251, USP25, ZNF24, SNW1, HACD1, RPL23A, FAM117A, UBAP1, PPCDC, TSR2, TSLIG3A, ATP5F1B, IDS, RPS27A, FOXD1, WBP1L, GCFC2, CCNB1IP1, FDX1, TPST1, UTP3,
NFKBIA, DAGLB, GTF2A2, RAB3B, MCUB, MAGT1, ASH2L, MNAT1, ANXA5, COTL1, USP34, CYTH3, FKBP3, TBC1D14, CHCHD1, RECK, DCAF8, ITGB1BP1, ARHGAP10, TAF7, ELOVL5, STRN, KRT10, MRPL44, CSDE1,
MED10, TM7SF3, TMOD3, C6orf89, CDYL, NAF1, ORC6, NUFIP2, SERBP1, RPS26, GTPBP8, RRAGC, TMEM106C, SFXN2, MTPAP, PSMG3, CNIH1, FTH1, TENM3, SRP54, AMIGO2, NDN, ZC3H3, RPS8, DECR1,
ING1, CBY1, RPL4, PPT1, XYLB, OLA1, GGA3, FBXO7, CMAS, MAN2A2, GCDH, CKS1B, RACGAP1, CDK4, KDM1A, SSBP2, RAB6B, WWP2, CHCHD4
